Vdr KO mouse GSE2421 sample 1151
Mus musculus, Enrichr library Gene Perturbations from GEO

Study: GSE2421
Set type: genes differentially expressed after knockdown, knockout, mutation or overexpression of the named gene
Resource: http://www.ncbi.nlm.nih.gov/geo/

Up-regulated or higher (251):
Rhob, Chchd2, Crip1, Cd99, Pabpc1, Iigp1, Shisa5, Ndufb11, Lamtor3, Sumo2, Rsrp1, Efhd2, Mbnl1, Zfp622, Pxn, Cox5a, Fabp5, Macroh2a1, Chmp4b, Gm16409, Ndufa1, Rpl36, Cyc1, Spi1, Gtpbp2,
Rps23, Rpl24, H2-T23, Oaz1, Sem1, C1qbp, Hacd2, Rpl13, Atp1b3, Rpl35, Dnajc8, Adam9, B2m, Rps18-ps6, Malat1, Rplp2, Clic4, Atp5pd, Sh3glb1, Rpl34, Rps28, Mndal, Hnrnpab, Gltp, Rpl23,
Znrd2, Dek, Uqcrb, LOC100048552, Pcbp1, Limd2, Atp6ap2, Nop10, Tmsb10, Atp5mj, Gng5, Atp5mk, Ybx1, Gm13363, Lamp1, Abhd16a, Ywhab, Atp5me, Cept1, Serp1, Ctss, Rpl37a, Tgfb1, Actg1, Ap3s1,
Ubb-ps, Hck, Rps11, Rpl26, Gm12481, Tmsb4x, Rpl35a, Gm10268, Cdk2ap1, Irf8, Rpl39, H2-L, Basp1, Psma3, Chmp5, Rpl27a, Ninj1, Rnaset2a, Txn1, Rps4x, Arl5a, Cmpk1, Mcl1, Marcks, Selenop,
S100a4, Stat1, Cmip, Rab5if, Timp2, Tm9sf2, Rnf130, Vim, Hint1, LOC100503721, Sash1, Ctsc, Rps17, Ptpn18, Sdcbp, Tbca, Cntd1, Tmed2, Cox7a2, Slc25a3, Plbd1, Bscl2, Zfp526, Zmynd8, Gm10335,
Ndufa13, Pnp, Ndufv3, Trim30a, Rps21, Tpt1, Rpsa, Myd88, Tma7, Gbp8, Rpl31-ps12, H2-Eb1, Rps26, Ppp2ca, Ero1a, Arpc2, Lipa, Itm2b, LOC100503055, Cox6a1, Ms4a6b, Gm13430, Rps15a, Rap1b, Rac1,
LOC100504949, Picalm, Lyz1, Slc3a2, Jund, Larp1, Lpl, Gm12191, Rps27rt, Btg1, Eif3f, AY036118, Clptm1l, Rhoq, Apoe, Fgl2, Ptp4a2, Pabpn1, Rragc, Rps18, Tuba1b, H2-Ab1, Tyrobp, Micos10, Cyrib,
Ppp1cc, Hsd17b11, Cndp2, Gm4076, Atp5pf, Cbfb, AW112010, Clta, Cox6c, Rpl5, Grn, Asah1, Morf4l1-ps1, Wnk1, Nrp1, Ndufb8, Vdac1, Pacsin2, Lst1, H2-D1, Rps20, Rpl31-ps17, Prdx1, Rps2, Clec4d,
Atp6v0c, Snrpc, Pitpna, Rps24, Zdhhc14, Pgd, Uba52, Rps29, LOC100044627, Snx3, Smpdl3a, Rpl41, Mtpn, Itm2c, Cd302, Tmem243, Creg1, Ubc, Rtraf, Ppp2r5a, Rps27a, Rpl37rt, Snrpe, Cd47, Ndufa3,
Ube2g1, S100a11, Cops9, Crlf2, Map2k1, Bag1, Gm11702, Spp1, Gns, GM3601, Hspa5, Gm6788, Ccl5, Ifi205, Tceal9, Rpl38, Tnfaip2, Anapc13, Saraf, Ifi209, Atp5if1, Rpl14, Rtn4, Rasa3, RAB1,
Mpeg1

Down-regulated or lower (349):
Rpl21, Bax, Ap2s1, Gabarap, Tecr, Rps3a1, Cct7, Adam8, Gas6, Cyb5r1, Tmbim4, Niban2, Ms4a7, Fkbp2, C1qb, Snrpb, Ly86, Ppp1ca, Ptma, Man2b1, Psmd2, Glrx, Adgre1, Aamp, Aurkaip1,
Atp5mc2, Mcfd2, Rplp1, Coro1b, Lat2, Serpinb6a, Skap2, Selenof, Ctsh, Ly9, Rps7, Hvcn1, Ncoa4-ps, P2rx4, Rps3, Rack1, Adam17, Hsp90ab1, Evi2a, Ndufs3, Csde1, Gusb, C3ar1, Bsg, Rpl6,
Psmb6, Eef2, Get3, Gm5526, Atp6v0d1, Cd300a, Ndufa8, Rab7b, Ucp2, Psme1, Got1, Cxcl16, P4hb, Csf3r, Eif3k, Park7, Pacs2, Gm10709, Oaz1-ps, Litaf, Sbds, Trf, Rpl11, Rgs10, Ifi30,
C1qc, Vdac2, Ctsz, Pld3, Ndufs7, Brox, Eno1b, Vamp8, Slamf8, Arhgdia, Ndufa9, Tspan4, Atp6v1g1, Samhd1, Lgmn, Slc37a2, Hexa, Pmp22, Ilk, Capns1, Scpep1, Rab7, Lyz2, Rps9, Ppt1,
Tmem205, S100a1, D8Ertd738e, Cerk, Rabac1, Pomp, Akr1a1, Stx4a, Blvrb, Csnk2b, Aco2, Rpl12, Cybb, Snrpd2, Aldoa, Dhrs3, Cd74, Arrb2, Lgals1, Prkcd, Sqstm1, Pcyox1, Gbp2, Spcs2, C1qa,
Naca, Gapdh, Stab1, Glmp, Mpc1, Trem2, Capg, Slc25a5, Rplp0, Abcc3, Gpi1, Rpl18, Pkm, Cyba, Slc15a3, Rps5, Prdx5, Ppia, 1110004F10Rik, Tbxas1, Ncf2, Aplp2, Ckb, Psmb5, Prkar1a,
LOC630855, Cxcl9, Clec7a, Gm16374, Rac2, Arpc1b, BC094435, Gpnmb, Rps16-ps2, Fth1, Tmem176b, Fam20c, Tnfsf13, Cd52, Neat1, Hacd4, Atp6v0b, Ctsb, Ifitm2, Fcgr3, Psmb7, Eif3d, Msn, H2-DMb1, Cox7a2l,
Pnp2, Ddx3x, Fau, Selplg, Gm2a, Use1, Tmem37, Timm23, Apobec1, Dazap2, Lgals3, Atp6v1c1, Pold4, C5ar1, Slc29a1, Lilrb4a, Actr2, Eif4a3, M6pr, Ctsa, Cfp, H2-DMa, Atp5mc1, Serpina3g, Ftl2-ps,
Slc35b1, Myl6, Slamf9, Clic1, Psmc3, Vps26a, Ebp, Etfb, Ugt1a10, Rpl4, Il18bp, Vps28, Xdh, Tmem106a, Hpgds, Lamtor4, Ncf4, Ppib, Arhgdib, AF251705, Tpi1, Gm12508, Uba1, Alox5ap, Sat1,
Gpx4, Fcgr4, Ap2m1, Sdf4, Ifngr1, Timm13, Ftl1, Prcp, Myo1f, Laptm4a, Slfn2, Ogdh, Arf1, Lair1, Rnh1, Vcp, Rps14, Rpl10a, Emp3, Hmgcl, Psmb10, H2bc13, Esd, Fis1, Slc48a1,
Cd68, Msrb1, Pld4, Tmbim6, Hnrnpf, Acadvl, Capzb, Chchd2l2, Psap, Coa3, Gdf3, Blvra, Ccl6, Tmem140, Plin2, Ddit3, Nckap1l, Atp5f1b, Gm5805, Naga, Anxa4, H2-K1, Fxyd5, Ptpn6, H3f3a,
Eif4a1, Fcer1g, Acod1, H2-M3, Lgals3bp, Cd14, H2-Aa, Arpc3, Trpv2, Gabarapl2, Ech1, Ctsd, Cd72, Pltp, Myof, Psmd8, Tmem14c, Plxnd1, Cst3, Esyt1, Pcna, Cope, Ahsa1, Nme2, Abhd12,
Hmox1, Rpl10, Ifitm3, Echs1, Evl, Slc11a1, BC031181, Lrp1, Fcrl2, Eef1g, Ldha, Psmb9, Atp6v1f, Wdr1, Pirb, Taldo1, Npc1, Eif3h, Rps6-ps4, Higd2a, Tapbp, Pea15a, Gabarapl1, Mfge8, Npc2,
Itgb2, Mesd, Sting1, Sdhb, Sri, Dync1h1, Eef1a1, Rpl8, Bst2, Fcgr1, Rps15, Rpl19, Tmem50b, Lpxn, Zbp1, Renbp, Erp29, Ly6a, Rpl3, Srsf5, Arl6ip1, Cd9, E430024C06RIK, Tcn2
